Organism: Homo sapiens
Source: Enrichr library LINCS L1000 Chem Pert
Set type: genes differentially expressed after treatment with a drug or compound
Resource: https://clue.io/

Up-regulated or higher (122):
- NACA (nascent polypeptide associated complex subunit alpha)
- RB1CC1 (RB1 inducible coiled-coil 1)
- IER5 (immediate early response 5)
- BIK (BCL2 interacting killer)
- SOX4 (SRY-box transcription factor 4)
- TBX3 (T-box transcription factor 3)
- RRAGD (Ras related GTP binding D)
- DEPP1 (DEPP autophagy regulator 1)
- EPS8 (EGFR pathway substrate 8, signaling adaptor)
- ERBB3 (erb-b2 receptor tyrosine kinase 3)
- BCL6 (BCL6 transcription repressor)
- ALDH1A1 (aldehyde dehydrogenase 1 family member A1)
- TSPAN7 (tetraspanin 7)
- NPC2 (NPC intracellular cholesterol transporter 2)
- MYC (MYC proto-oncogene, bHLH transcription factor)
- PNRC1 (proline rich nuclear receptor coactivator 1)
- MT1X (metallothionein 1X)
- ARMCX1 (armadillo repeat containing X-linked 1)
- FAM13A (family with sequence similarity 13 member A)
- EGR1 (early growth response 1)
- PPP1R15A (protein phosphatase 1 regulatory subunit 15A)
- IRS2 (insulin receptor substrate 2)
- TGFBI (transforming growth factor beta induced)
- GOLGA8H (golgin A8 family member H)
- GPNMB (glycoprotein nmb)
- SERPINB1 (serpin family B member 1)
- FOXO3 (forkhead box O3)
- LEPROT (leptin receptor overlapping transcript)
- PIK3IP1 (phosphoinositide-3-kinase interacting protein 1)
- SOD2 (superoxide dismutase 2)
- ZNF277 (zinc finger protein 277)
- SNHG32 (small nucleolar RNA host gene 32)
- H2AC25 (H2A clustered histone 25)
- CALCOCO1 (calcium binding and coiled-coil domain 1)
- MT1E (metallothionein 1E)
- SAT1 (spermidine/spermine N1-acetyltransferase 1)
- FOXO4 (forkhead box O4)
- APOD (apolipoprotein D)
- FAXDC2 (fatty acid hydroxylase domain containing 2)
- SDCBP (syndecan binding protein)
- HLA-E (major histocompatibility complex, class I, E)
- CCNB1IP1 (cyclin B1 interacting protein 1)
- PGGHG (protein-glucosylgalactosylhydroxylysine glucosidase)
- MZF1 (myeloid zinc finger 1)
- PTEN (phosphatase and tensin homolog)
- GRN (granulin precursor)
- TSC22D3 (TSC22 domain family member 3)
- MTMR11 (myotubularin related protein 11)
- LCN2 (lipocalin 2)
- TIMP3 (TIMP metallopeptidase inhibitor 3)
- CCN3 (cellular communication network factor 3)
- TSC22D1 (TSC22 domain family member 1)
- LPIN1 (lipin 1)
- HSPA6 (heat shock protein family A (Hsp70) member 6)
- MXI1 (MAX interactor 1, dimerization protein)
- MICAL1 (microtubule associated monooxygenase, calponin and LIM domain containing 1)
- CST3 (cystatin C)
- GALC (galactosylceramidase)
- QPCT (glutaminyl-peptide cyclotransferase)
- EIF3D (eukaryotic translation initiation factor 3 subunit D)
- PILRB (paired immunoglobin like type 2 receptor beta)
- CD99 (CD99 molecule (Xg blood group))
- SELENOP (selenoprotein P)
- RND3 (Rho family GTPase 3)
- VEGFA (vascular endothelial growth factor A)
- SCD (stearoyl-CoA desaturase)
- TCN1 (transcobalamin 1)
- GUSBP3 (GUSB pseudogene 3)
- OPTN (optineurin)
- JUN (Jun proto-oncogene, AP-1 transcription factor subunit)
- EIF4B (eukaryotic translation initiation factor 4B)
- ST6GALNAC2 (ST6 N-acetylgalactosaminide alpha-2,6-sialyltransferase 2)
- TNS3 (tensin 3)
- PARP6 (poly(ADP-ribose) polymerase family member 6)
- CCNG2 (cyclin G2)
- CRISP3 (cysteine rich secretory protein 3)
- SPRED2 (sprouty related EVH1 domain containing 2)
- CLEC11A (C-type lectin domain containing 11A)
- CEACAM6 (CEA cell adhesion molecule 6)
- HBP1 (HMG-box transcription factor 1)
- VPS13C (vacuolar protein sorting 13 homolog C)
- HNRNPD (heterogeneous nuclear ribonucleoprotein D)
- INPP4B (inositol polyphosphate-4-phosphatase type II B)
- STAT6 (signal transducer and activator of transcription 6)
- NPTX2 (neuronal pentraxin 2)
- BAZ2B (bromodomain adjacent to zinc finger domain 2B)
- KYNU (kynureninase)
- HSD17B11 (hydroxysteroid 17-beta dehydrogenase 11)
- SPATA20 (spermatogenesis associated 20)
- PCMTD2 (protein-L-isoaspartate (D-aspartate) O-methyltransferase domain containing 2)
- MSLN (mesothelin)
- MMP7 (matrix metallopeptidase 7)
- NUPR1 (nuclear protein 1, transcriptional regulator)
- CDK5RAP3 (CDK5 regulatory subunit associated protein 3)
- SAMD4A (sterile alpha motif domain containing 4A)
- CAST (calpastatin)
- PDZK1IP1 (PDZK1 interacting protein 1)
- IGBP1 (immunoglobulin binding protein 1)
- SLC6A14 (solute carrier family 6 member 14)
- KLHL24 (kelch like family member 24)
- MT1G (metallothionein 1G)
- GOLGA8A (golgin A8 family member A)
- TARBP1 (tRNA guanosine 2 -O-methyltransferase TARBP1)
- ERBB2 (erb-b2 receptor tyrosine kinase 2)
- PAN2 (poly(A) specific ribonuclease subunit PAN2)
- WDR45 (WD repeat domain 45)
- MT1F (metallothionein 1F)
- NEAT1 (nuclear paraspeckle assembly transcript 1)
- TACSTD2 (tumor associated calcium signal transducer 2)
- GOLGA8B (golgin A8 family member B)
- LAMC2 (laminin subunit gamma 2)
- LETMD1 (LETM1 domain containing 1)
- NMRK1 (nicotinamide riboside kinase 1)
- HMGCS1 (3-hydroxy-3-methylglutaryl-CoA synthase 1)
- POLR1D (RNA polymerase I and III subunit D)
- CTDSP2 (CTD small phosphatase 2)
- IFITM1 (interferon induced transmembrane protein 1)
- LDLR (low density lipoprotein receptor)
- PROM1 (prominin 1)
- BNIP3L (BCL2 interacting protein 3 like)
- CCN1 (cellular communication network factor 1)
- NOP53 (NOP53 ribosome biogenesis factor)

Down-regulated or lower (66):
- ACOT7 (acyl-CoA thioesterase 7)
- AK1 (adenylate kinase 1)
- AK4 (adenylate kinase 4)
- ANPEP (alanyl aminopeptidase, membrane)
- ATF5 (activating transcription factor 5)
- BRCA1 (BRCA1 DNA repair associated)
- CA2 (carbonic anhydrase 2)
- CCNA2 (cyclin A2)
- CCNE2 (cyclin E2)
- CDC123 (cell division cycle 123)
- CDC25A (cell division cycle 25A)
- CDC42 (cell division cycle 42)
- CDC6 (cell division cycle 6)
- CSE1L (chromosome segregation 1 like)
- CX3CR1 (C-X3-C motif chemokine receptor 1)
- DTL (denticleless E3 ubiquitin protein ligase adapter)
- ENO1 (enolase 1)
- FABP5 (fatty acid binding protein 5)
- FEN1 (flap structure-specific endonuclease 1)
- FGF2 (fibroblast growth factor 2)
- FOXF1 (forkhead box F1)
- GAL (galanin and GMAP prepropeptide)
- GALE (UDP-galactose-4-epimerase)
- GINS1 (GINS complex subunit 1)
- GINS2 (GINS complex subunit 2)
- GLIPR1 (GLI pathogenesis related 1)
- H2AX (H2A.X variant histone)
- HAT1 (histone acetyltransferase 1)
- HSPA14 (heat shock protein family A (Hsp70) member 14)
- ISOC1 (isochorismatase domain containing 1)
- LAMP3 (lysosome associated membrane protein 3)
- LMNB1 (lamin B1)
- LRRN3 (leucine rich repeat neuronal 3)
- LTF (lactotransferrin)
- MAGEA3 (MAGE family member A3)
- MCM10 (minichromosome maintenance 10 replication initiation factor)
- MCM2 (minichromosome maintenance complex component 2)
- MCM5 (minichromosome maintenance complex component 5)
- MELK (maternal embryonic leucine zipper kinase)
- MYBL2 (MYB proto-oncogene like 2)
- ODC1 (ornithine decarboxylase 1)
- PAICS (phosphoribosylaminoimidazole carboxylase and phosphoribosylaminoimidazolesuccinocarboxamide synthase)
- PBK (PDZ binding kinase)
- PBX3 (PBX homeobox 3)
- PCNA (proliferating cell nuclear antigen)
- PGC (progastricsin)
- PHGDH (phosphoglycerate dehydrogenase)
- PLOD2 (procollagen-lysine,2-oxoglutarate 5-dioxygenase 2)
- PNP (purine nucleoside phosphorylase)
- RELN (reelin)
- RFC4 (replication factor C subunit 4)
- RRM2 (ribonucleotide reductase regulatory subunit M2)
- S100A7 (S100 calcium binding protein A7)
- SDC2 (syndecan 2)
- SMCO4 (single-pass membrane protein with coiled-coil domains 4)
- SNRNP25 (small nuclear ribonucleoprotein U11/U12 subunit 25)
- SNRPB (small nuclear ribonucleoprotein polypeptides B and B1)
- SPP1 (secreted phosphoprotein 1)
- SRM (spermidine synthase)
- TFRC (transferrin receptor)
- TK1 (thymidine kinase 1)
- TUBB4B (tubulin beta 4B class IVb)
- TUBG1 (tubulin gamma 1)
- TUSC3 (tumor suppressor candidate 3)
- USP7 (ubiquitin specific peptidase 7)
- ZWINT (ZW10 interacting kinetochore protein)

Gene list: LJP006 MCF7 24H-JW-7-24-1-3.33
